# LJP006 MCF7 24H-BMS-387032-0.37

Organism: Homo sapiens
Source: Enrichr library LINCS L1000 Chem Pert
Set type: genes differentially expressed after treatment with a drug or compound
Resource: https://clue.io/

Up-regulated or higher (114):
FOXF1 ANXA1 IFITM2 CDC14B DHRS3 CTSB SAT1 DST HLA-DPB1 IGFBP7 ASPH ALDH1A3 ECM1 SULF1 BCHE HNRNPL CSRP2 EIF5A LOXL2 NR4A3 PRKAR2B RGS2 PHLDA1 PLVAP ZDHHC11
STC1 IL2RG GPX1 CTTN PSMB9 CHRDL1 PLAT PSMB8 CFI C1S CD302 UQCR11 HLA-F SPARCL1 TIMP3 ADD3 TMEM47 ID4 GCLC EGR1 MAFB PITPNC1 AKAP12 AXL GRIA2
PRKACB RIDA COTL1 LDHB WLS MSX1 MT1E GPNMB CXCL8 STEAP1 MT1G PLAAT4 METRN KCNMA1 TFPI2 SPARC RAMP1 ALDH5A1 PDE8B ITGA6 SORD MGST3 PTCH1 CCND2 NR4A2
FOSB FBXO11 HLA-G UQCRQ MSN F3 MXRA7 IFITM1 SCPEP1 PELI2 CD3D PTPRD MAOA TSPAN7 ECHDC2 COL3A1 TGFB1I1 BHLHE40 SMYD3 IGFBP2 CDH3 FEZ1 TFPI IGFBP3 CA11
EMP1 CCN1 TSPAN1 BAALC RGS1 ME1 FOSL1 HLA-B AMFR PTGS1 HLA-DPA1 CLEC2B GABARAPL1 HLA-C

Down-regulated or lower (74):
ACSL1, ADGRG2, ADNP, ADO, ARNT2, ATP1B1, AURKA, BAMBI, BTBD3, CALML5, CANT1, CCNA2, CCNB2, CCNF, CDC20, CDC42EP3, CKS2, CLTA, CNOT7, CSTF1, CYP1B1, DEFB1, DKK1, DLK1, DNAJA1,
DNAJB1, FABP7, FGFR2, GABRP, GCH1, GREB1, H2AX, HSPA8, HSPH1, IGF1R, JCHAIN, KEAP1, KLHL21, KLK5, KRT14, KRT23, MARCKS, MELK, MGAT2, MYB, NET1, NPY1R, NRIP1, NUP62, OBSL1,
PCM1, PCNA, PHF20, PLA2G15, POLE2, PUF60, RAE1, SFN, SLC38A2, SLC7A1, SUV39H1, TACSTD2, TFAP2C, TIMM9, TM4SF1, TMX4, TSPYL5, TXLNA, UBE2C, USP1, USP7, XBP1, ZNF185, ZNF217
